Gene list: CPC005 A375 24H-gelsemine-10.0
Species: Homo sapiens
Database: Enrichr library LINCS L1000 Chem Pert
Set type: genes differentially expressed after treatment with a drug or compound
Resource: https://clue.io/

Up-regulated or higher (42):
- FERMT2 (FERM domain containing kindlin 2)
- NPHP4 (nephrocystin 4)
- KCNJ12 (potassium inwardly rectifying channel subfamily J member 12)
- ITGB1BP1 (integrin subunit beta 1 binding protein 1)
- ZNF783 (zinc finger protein 783)
- AOX1 (aldehyde oxidase 1)
- NPM1 (nucleophosmin 1)
- RABEPK (Rab9 effector protein with kelch motifs)
- HAVCR1 (hepatitis A virus cellular receptor 1)
- IGKC (immunoglobulin kappa constant)
- CYP1A2 (cytochrome P450 family 1 subfamily A member 2)
- KHDRBS1 (KH RNA binding domain containing, signal transduction associated 1)
- ZSCAN12 (zinc finger and SCAN domain containing 12)
- TAF6 (TATA-box binding protein associated factor 6)
- RBKS (ribokinase)
- KCND3 (potassium voltage-gated channel subfamily D member 3)
- PARM1 (prostate androgen-regulated mucin-like protein 1)
- WWC2 (WW and C2 domain containing 2)
- YME1L1 (YME1 like 1 ATPase)
- CCND2 (cyclin D2)
- LIMCH1 (LIM and calponin homology domains 1)
- NPAS2 (neuronal PAS domain protein 2)
- AKAP13 (A-kinase anchoring protein 13)
- DTNA (dystrobrevin alpha)
- IMPG1 (interphotoreceptor matrix proteoglycan 1)
- AASS (aminoadipate-semialdehyde synthase)
- IL13RA1 (interleukin 13 receptor subunit alpha 1)
- CYP2E1 (cytochrome P450 family 2 subfamily E member 1)
- FOXM1 (forkhead box M1)
- PPP2R5A (protein phosphatase 2 regulatory subunit B'alpha)
- MAP4K5 (mitogen-activated protein kinase kinase kinase kinase 5)
- PRKX (protein kinase cAMP-dependent X-linked catalytic subunit)
- PTMA (prothymosin alpha)
- UGDH (UDP-glucose 6-dehydrogenase)
- DNMT1 (DNA methyltransferase 1)
- TBC1D1 (TBC1 domain family member 1)
- ATP1B1 (ATPase Na+/K+ transporting subunit beta 1)
- NRG1 (neuregulin 1)
- PNOC (prepronociceptin)
- ZSCAN16 (zinc finger and SCAN domain containing 16)
- IREB2 (iron responsive element binding protein 2)
- MTCL1 (microtubule crosslinking factor 1)

Down-regulated or lower (19):
- ESS2 (ess-2 spliceosome associated protein)
- MAST2 (microtubule associated serine/threonine kinase 2)
- BTC (betacellulin)
- CMA1 (chymase 1)
- BLVRA (biliverdin reductase A)
- ELK1 (ETS transcription factor ELK1)
- SEC61A2 (SEC61 translocon subunit alpha 2)
- CDC42 (cell division cycle 42)
- ADCY2 (adenylate cyclase 2)
- GRWD1 (glutamate rich WD repeat containing 1)
- CTNNA1 (catenin alpha 1)
- PGRMC1 (progesterone receptor membrane component 1)
- RMC1 (regulator of MON1-CCZ1)
- H2AZ2 (H2A.Z variant histone 2)
- DHRS2 (dehydrogenase/reductase 2)
- FGFR2 (fibroblast growth factor receptor 2)
- NTRK2 (neurotrophic receptor tyrosine kinase 2)
- ATXN7L1 (ataxin 7 like 1)
- SNTB2 (syntrophin beta 2)
